# Transient Tt-Seq Brd4-Nut Recovery GSE133164 2

Organism: Mus musculus
Source: Enrichr library RNAseq Automatic GEO Signatures Mouse
Set type: genes differentially expressed between conditions of a GEO RNA-seq study

Up-regulated or higher (250):
Aaas, Aco1, Acp5, Actl6a, Adk, Aldh6a1, Aldh8a1, Aldoa, Amd2, Arf4, Arhgap28, Armc10, Atf6b, Atg4b, Atp5f1a, Atp5f1c, Atp6v1a, Bckdk, Bloc1s1, Bzw2, Calr, Carm1, Cat, Cav1, Ccdc80,
Cct3-ps1, Cd63, Cdk2, Cdk5, Cers2, Ckap2, Clpp, Cnih1, Copb1, Cope, Cops4, Cox5a, D6Ertd527e, Dad1, Depdc1b, Dhcr7, Dhfr, Dnajc15, Dstn, Echs1, Eef1d, Eef1g, Eif3m, Eif3s6-ps2, Epb41l1,
Erbb4, Fads2, Fh1, Fkbp3, Fpgs, Gabarapl2, Gars1, Gba1, Gbe1, Galt, Glrx3, Gm10145, Gm10241, Gm11223, Gm11478, Gm11814, Gm12017, Gm12479, Gm12722, Gm12966, Gm13194, Gm13771, Gm13835, Gm13868, Gm14127,
Gm14245, Gm14491, Gm14538, Gm14676, Gm14679, Gm14681, Gm14776, Gm14935, Gm15159, Gm15427, Gm15732, Gm15936, Gm16409, Gm17121, Gm17222, Gm17383, Gm17450, Gm17511, Gm20662, Gm2098, Gm21988, Gm2316, Gm2423, Gm27018, Gm27023,
Gm29550, Gm29602, Gm3150, Gm32858, Gm37116, Gm37988, Gm38393, Gm4202, Gm42845, Gm43191, Gm4332, Gm4874, Gm5210, Gm5270, Gm5372, Gm5424, Gm6423, Gm6517, Gm6542, Gm6749, Gm6781, Gm6969, Gm7067, Gm7312, Gm7434,
Gm8019, Gm8292, Gm8392, Gm8534, Gm8750, Gm9577, Gnai2, Gpc4, Gpn3, Grina, Haus3, Hs6st2, Idh1, Idh2, Ifitm1, Igfbp2, Ints11, Ipo5, Itm2c, Kars1, Kiss1r, Kxd1, Lman2, Ltap1, Ltbp4,
Maged1, Map4k2, Mdh2, Mlxipl, Mmadhc, Mospd1, Mrps15, Mrps2, Mrs2, Nckipsd, Ndfip1, Ndrg3, Ndufaf2, Necab3, Nefh, Noc2l, Nop10, Nup133, Nutf2-ps1, Ostc, Pdk2, Phf6, Pip4p2, Pld3, Ppa1,
Prdx3, Prelid3b, Prepl, Psma6, Rab11a, Rars2, Rbbp4, Rbl2, Rcn2, Rnasek, Rnpep, RP23-144N15.3, RP24-380D10.3, RP24-445L16.4, RP24-502E20.3, Rpl10-ps6, Rpl13a, Rpl17-ps4, Rpl24, Rpl5-ps2, Rpl7a-ps12, Rpl8, Rpp30, Rps11, Rps13,
Rps14, Rps15, Rps16-ps2, Rps23-ps1, Rps6-ps1, Rps7, Rraga, Rtn3, Rwdd1, S100a6, Sap18, Scamp2, Scd3, Sf3b6, Sirt3, Skp1, Slc25a11, Slc25a39, Slc35f5, Smim20, Stmn1, Sub1, Taldo1, Tcp1-ps1, Tdp2,
Tecr, Thoc7, Tmem147, Tmem219, Tmem59, Tram1, Trappc4, Trpc4ap, Tubb4b-ps1, Ubb-ps, Ubc, Ube2l3, Ube3b, Ubl5, Uqcrc2, Uqcrfs1, Vbp1, Vps26c, Vps35, Vta1, Wdr83os, Wrap53, Yif1a, Ywhaq-ps3, Zfyve19

Down-regulated or lower (250):
1700084J12Rik, 6430571L13Rik, 9430025C20Rik, Abat, Acer1, Ackr5, Acox3, Actn2, Adh6-ps1, Adrb2, AF529169, Ankrd24, Ankrd39, Arhgef9, Armc2, Axdnd1, B4galt6, BC094916, Bean1, Bend4, Bmp3, Bsn, Cacna1c, Cacna1e, Cacna2d4,
Cage1, Cbr4, Ccdc86, Cd300a, Cd300ld, Cd59a, Cd93, Cdk6, Ceacam3, Cep97, Cerkl, Ces1f, Chrna1, Ckm, Clstn2, Cnga3, Cntn3, Col23a1, Commd8, Coq7, Creg2, Csf2, D630003M21Rik, Daglb, Dcbld2,
Dcp1b, Dcph1, Ddc, Dkk2, Dlc1, Dmd, Dnajc18, Dnal1, Dnase1l3, Dstyk, Dtx2, Dusp23, Eps8, Eva1c, Fam81a, Fanca, Fat3, Fbxw9, Fgf9, Fhl1, Foxp2, Frk, Frrs1, Fyco1, Gabpb2,
Gabrg3, Galnt17, Gin1, Gja5, Gja8, Gm10123, Gm10134, GM10217, Gm12889, Gm14849, Gm14917, Gm15304, Gm15790, Gm16072, GM17571, Gm19202, GM21961, Gm28906, Gm44971, Gm4841, Gm5111, Gm5444, Gm8506, Gm9881, Gria2,
Gsg1l, Hal, Haus8, Hsdl1, Ifi204, Il17re, Itpr1, Kcnb2, Kcnk2, Kcnq2, Kdsr, Klre1, L3hypdh, Lbh, Lcp2, Lix1, Lonrf2, Ly96, Mageb16-ps1, Man1c1, Mapk1ip1l, Mapt, Marchf4, Mfap1a, Mrap2,
Mrgpre, Mtfr2, Myh7, Nagk, Napepld, Ncam1, Ncf2, Npnt, Nrxn3, Ntrk3, Olfml2a, Oprk1, Otog, Oxt, Pard3b, Parp3, Pate13, Pax3, Pcdh19, Pcolce, Pde6a, Pde6h, Pecam1, Pik3r5, Pld5,
Plekhg3, Plk2, Rpa2, Polr1has, Pou1f1, Pparg, Prdm9, Prex2, Prlr, Prr15, Psma3, Ptpn5, Ptprb, Rab37, Rab3c, Rab9b, Rad9b, Rassf2, Reep6, Rgs9, Rhno1, Rimbp2, Rnd1, RP24-235C16.2, Rpgrip1,
Rpl28-ps2, Rpl7, Runx1t1, Saa4, Scarb1, Schip1, Serac1, Serpinc1, Sh3rf3, Shh, Shq1, Skint7, Slc10a2, Slc16a9, Slc17a8, Gda, Slc26a3, Slc2a2, Slc45a1, Slc6a5, Slc9b2, Slco1b2, Snap91, Snhg11, Sorcs3,
Sox8, Sqor, St6galnac5, St8sia1, Stap1, Stx1b, Stxbp6, Styx-ps, Synpo2l, Syt11, Tada1, Tasl, Tcf7l2, Tlcd5, Tll1, Tlr4, Tmcc1, Tmem154, Tmem52b, Tmppe, Tnfaip8, Tnfrsf10b, Tnfrsf26, Tnr, Tox,
Treml6, Trf, Trim56, Trpv2, Tsga13, Tspan18, Usp53, Uvssa, Vma22, Vmn1r61, Vps13d, Wnt4, Wsb2, Xaf1, Xrcc3, Zcwpw1, Zeb1, Zfp120, Zfp260, Zfp329, Zfp418, Zfp422, Zfp582, Zfp92, Zim1

Study: GSE133164
